Organism: Homo sapiens
Source: Enrichr library LINCS L1000 Chem Pert
Set type: genes differentially expressed after treatment with a drug or compound
Resource: https://clue.io/

Up-regulated or higher (74):
PRF1, MAP3K5, MAP1B, S100A8, CRISPLD2, CEACAM6, TIMP1, DLC1, VDAC1, SACM1L, DST, KRT5, SUPV3L1, VCAN, SOX9, MTCL1, CTSW, CLGN, STEAP3, RARRES1, TRIM2, ZNF91, H3-3B, P3H2, GLIPR1,
KRT17, SDC3, C2CD2, COCH, S100A2, S100A7, TPM1, LDLR, S100A9, H2BC21, KRT15, GPM6A, CCN1, FEZ2, SPRR1A, PRR7, EPHA2, XPO7, CAV2, KIF20A, AKAP8L, CCN2, STOM, CST7, S100P,
MICALL2, CHL1, FOSL1, TRIB2, KRT14, CXCL8, SPRY2, CAPN2, KRT13, FABP4, EIF1AY, ANGPT1, TUBB2B, NELL2, NEBL, CLU, PHLDA1, CCL5, SFN, RPS4Y1, RABEP2, DDX3Y, H2BC8, RND3

Down-regulated or lower (87):
- FMOD (fibromodulin)
- SPDEF (SAM pointed domain containing ETS transcription factor)
- UBE2A (ubiquitin conjugating enzyme E2 A)
- DPT (dermatopontin)
- GINS1 (GINS complex subunit 1)
- HELLS (helicase, lymphoid specific)
- SPINK1 (serine peptidase inhibitor Kazal type 1)
- PACSIN3 (protein kinase C and casein kinase substrate in neurons 3)
- FIS1 (fission, mitochondrial 1)
- IFIT1 (interferon induced protein with tetratricopeptide repeats 1)
- TOP2A (DNA topoisomerase II alpha)
- MFAP5 (microfibril associated protein 5)
- HADH (hydroxyacyl-CoA dehydrogenase)
- ZFP36L1 (ZFP36 like 1 zinc finger CCCH-type)
- SCG5 (secretogranin V)
- WASL (WASP like actin nucleation promoting factor)
- IFITM1 (interferon induced transmembrane protein 1)
- PDGFRL (platelet derived growth factor receptor like)
- TCEAL9 (transcription elongation factor A like 9)
- TFPI2 (tissue factor pathway inhibitor 2)
- EMX2 (empty spiracles homeobox 2)
- PLS1 (plastin 1)
- TXNDC9 (thioredoxin domain containing 9)
- CAMK2N1 (calcium/calmodulin dependent protein kinase II inhibitor 1)
- FOLR1 (folate receptor alpha)
- TMEM106C (transmembrane protein 106C)
- SCAND1 (SCAN domain containing 1)
- TMPO (thymopoietin)
- CCNE2 (cyclin E2)
- DNAJB1 (DnaJ heat shock protein family (Hsp40) member B1)
- UBR7 (ubiquitin protein ligase E3 component n-recognin 7)
- PCLAF (PCNA clamp associated factor)
- TSPAN6 (tetraspanin 6)
- CFB (complement factor B)
- RETREG1 (reticulophagy regulator 1)
- GATA3 (GATA binding protein 3)
- CDKN2C (cyclin dependent kinase inhibitor 2C)
- ACTR2 (actin related protein 2)
- CGRRF1 (cell growth regulator with ring finger domain 1)
- GNPDA1 (glucosamine-6-phosphate deaminase 1)
- TFF3 (trefoil factor 3)
- MELK (maternal embryonic leucine zipper kinase)
- ZWINT (ZW10 interacting kinetochore protein)
- CADM1 (cell adhesion molecule 1)
- CPD (carboxypeptidase D)
- CDK1 (cyclin dependent kinase 1)
- SH3BGRL (SH3 domain binding glutamate rich protein like)
- MAFB (MAF bZIP transcription factor B)
- TMEM176A (transmembrane protein 176A)
- WFDC2 (WAP four-disulfide core domain 2)
- RRM2 (ribonucleotide reductase regulatory subunit M2)
- UCP2 (uncoupling protein 2)
- XIST (X inactive specific transcript)
- MOAP1 (modulator of apoptosis 1)
- MAOA (monoamine oxidase A)
- BET1 (Bet1 golgi vesicular membrane trafficking protein)
- CLTA (clathrin light chain A)
- MRPL17 (mitochondrial ribosomal protein L17)
- MYH10 (myosin heavy chain 10)
- THBS2 (thrombospondin 2)
- MUC16 (mucin 16, cell surface associated)
- HPN (hepsin)
- ESR1 (estrogen receptor 1)
- DDX17 (DEAD-box helicase 17)
- SHTN1 (shootin 1)
- LRIG1 (leucine rich repeats and immunoglobulin like domains 1)
- CD200 (CD200 molecule)
- FCGBP (Fc gamma binding protein)
- DTL (denticleless E3 ubiquitin protein ligase adapter)
- PEG10 (paternally expressed 10)
- CLDN3 (claudin 3)
- IGF1R (insulin like growth factor 1 receptor)
- UBE2C (ubiquitin conjugating enzyme E2 C)
- PON3 (paraoxonase 3)
- ANG (angiogenin)
- SLC29A1 (solute carrier family 29 member 1 (Augustine blood group))
- HILPDA (hypoxia inducible lipid droplet associated)
- IFI44L (interferon induced protein 44 like)
- IL1R1 (interleukin 1 receptor type 1)
- SLC26A3 (solute carrier family 26 member 3)
- ARMCX2 (armadillo repeat containing X-linked 2)
- ZNF395 (zinc finger protein 395)
- NUSAP1 (nucleolar and spindle associated protein 1)
- KCNJ2 (potassium inwardly rectifying channel subfamily J member 2)
- RNASE4 (ribonuclease A family member 4)
- GPNMB (glycoprotein nmb)
- GLS (glutaminase)

Set: LJP009 MCF7 24H-sunitinib-0.37
